CPC019 HA1E 6H-BRD-K60297835-10.0
Homo sapiens, Enrichr library LINCS L1000 Chem Pert

Set type: genes differentially expressed after treatment with a drug or compound
Resource: https://clue.io/

Up-regulated or higher (58):
TMEM97 CACTIN DCAF6 INF2 CEP85 ATF5 NUP153 CST8 ZNF821 NUBP2 RAP1GAP BIRC3 C1QB ATOX1 NALF2 GDI2 APOC4 BRCA2 HLA-DRA RETREG2 DLEC1 ATP2A3 HLF POU5F1P4 CCDC92
GPATCH8 ILK COMT UTP25 ABHD5 ASGR2 FOXJ3 DSP ADCY9 APOE OLFML2B ELK4 ATP5PD FAM149B1 ADCY2 CRISP1 ATF4 DHRS12 DLGAP4 RAB27A BTF3 COCH BEX4 EDA ASMTL
GLP2R ANKRA2 NMT1 NOTCH1 VPS39 AURKA ARHGAP26 DENND4B

Down-regulated or lower (48):
- ANP32E (acidic nuclear phosphoprotein 32 family member E)
- TMEM243 (transmembrane protein 243)
- NRCAM (neuronal cell adhesion molecule)
- KCND3 (potassium voltage-gated channel subfamily D member 3)
- ACOX1 (acyl-CoA oxidase 1)
- IGHMBP2 (immunoglobulin mu DNA binding protein 2)
- HAX1 (HCLS1 associated protein X-1)
- IARS2 (isoleucyl-tRNA synthetase 2, mitochondrial)
- WNT7A (Wnt family member 7A)
- DFFB (DNA fragmentation factor subunit beta)
- TAPBPL (TAP binding protein like)
- YME1L1 (YME1 like 1 ATPase)
- HUNK (hormonally up-regulated Neu-associated kinase)
- HAVCR1 (hepatitis A virus cellular receptor 1)
- JADE2 (jade family PHD finger 2)
- PVR (PVR cell adhesion molecule)
- ATP6V0E1 (ATPase H+ transporting V0 subunit e1)
- SOS2 (SOS Ras/Rho guanine nucleotide exchange factor 2)
- ITGB6 (integrin subunit beta 6)
- NPRL3 (NPR3 like, GATOR1 complex subunit)
- EPHX2 (epoxide hydrolase 2)
- APOOL (apolipoprotein O like)
- GTF2E2 (general transcription factor IIE subunit 2)
- KAZN (kazrin, periplakin interacting protein)
- DTNA (dystrobrevin alpha)
- NTRK2 (neurotrophic receptor tyrosine kinase 2)
- LMO4 (LIM domain only 4)
- TP53BP1 (tumor protein p53 binding protein 1)
- TIMM9 (translocase of inner mitochondrial membrane 9)
- NPR2 (natriuretic peptide receptor 2)
- MYCBP2 (MYC binding protein 2)
- NR2E3 (nuclear receptor subfamily 2 group E member 3)
- PSORS1C2 (psoriasis susceptibility 1 candidate 2)
- CD24 (CD24 molecule)
- ST8SIA3 (ST8 alpha-N-acetyl-neuraminide alpha-2,8-sialyltransferase 3)
- PRLH (prolactin releasing hormone)
- SMYD3 (SET and MYND domain containing 3)
- HUS1 (HUS1 checkpoint clamp component)
- ITGB5 (integrin subunit beta 5)
- PDK3 (pyruvate dehydrogenase kinase 3)
- TCF12 (transcription factor 12)
- HMBS (hydroxymethylbilane synthase)
- ARIH1 (ariadne RBR E3 ubiquitin protein ligase 1)
- NPAS2 (neuronal PAS domain protein 2)
- ZKSCAN5 (zinc finger with KRAB and SCAN domains 5)
- IDUA (alpha-L-iduronidase)
- BLTP2 (bridge-like lipid transfer protein family member 2)
- ABHD2 (abhydrolase domain containing 2, acylglycerol lipase)
